Silenced gene: ZNF426
Species: Homo sapiens
Database: CM4AI KOLF21J CRISPRi Gene Perturbation Atlas, Harmonizome

Up-regulated genes (203):
ARHGEF19, SUZ12, PAX3, HORMAD2, MGP, LRRC46, ROPN1L, CDNF, XCR1, CTAGE4, BPIFB4, THBD, RTL9, AMER3, NPIPB9, CLEC18B, DNAJC5, LPA, CFAP206, CRYAA, HTR6, DDX49, GRM3, CHAF1A, GABRR3,
IL12A, CFAP45, DMRTC1, ISM2, CAPN14, OR8J1, TRIM55, KCNK18, SIX6, MS4A4A, IL10RA, PCDHGA2, CCL27, TIGIT, IL5, C18orf63, GPAT2, TEX35, HKDC1, SPEM1, CIMAP1C, KPNA2, WDR38, ANKRD55, GATA5,
OR10H5, MYOM3, IER3, PCDHAC2, TMEM217, NPIPA8, ALG2, KCND2, AMPD1, MSH6, PERM1, AVPR2, COX6A2, ACSS1, PDCD1LG2, IHH, GRIN1, ZFP92, GLE1, UGT1A8, TRIM7, SDR9C7, HK3, FNDC10, C11orf96,
KIFBP, NEK2, LOC124903372, METTL8, TPPP2, GSTT4, OR2AT4, CATSPER3, SLC12A3, DACT3, GGT6, ADAM21, CELA2B, DOK2, FGA, IER5L, CACNA1S, ZSCAN20, MAP3K7CL, PEX12, ALPG, RPEL1, ENTPD3, KLK11, KRT17,
ABCG5, ITGBL1, GPX2, SYT16, NUDT10, ANKRD30B, MTHFD2L, AMER2, THEMIS, NOX1, SLC35E2B, LHX3, NXPE2, RUNDC3A, HMX3, GJB1, MMP20, GOLGA6D, CCN6, TLR7, KCNE4, KCNC2, GLT1D1, CLRN2, FNDC8,
CPA1, MEOX1, SELENOO, PTH, PARP8, GZMA, EPYC, CLEC6A, ADGRA3, PTPN20, IFNK, KCNK9, UTP11, PANX3, CCDC8, H2AC1, C11orf42, OPTC, PANK3, TNR, OR2J3, E2F8, ENTR1, TEKT1, RERGL,
HIGD2B, TCAF2, CCDC38, SLC6A19, TMEM244, GPR37L1, FBXO22, OSGIN1, NR2E1, EOMES, VAX2, MEIOSIN, HSPA12A, ZNF596, CSAG1, FABP1, ALAS2, ZMYM2, IFNE, SLC26A4, SPSB3, ARMS2, CXCL1, GPR22, ZBED6,
LPAR5, TMEM229A, GBP3, WFDC6, GPR62, PLD4, STS, TAS2R43, ZAR1L, PHYH, SLC26A1, KLK3, CFHR3, EPS8L2, DOCK4, SLC15A2, KLF2, UTS2, SUPT7L, IL17B, IRF8, C4orf17, POLR2I, PLAAT2, ASB17,
NR1I2, ZNF728, TTC36
